Set: BRD-A28105619_curcubitacin I_THP1_6.0_h_10.0_um
Species: Homo sapiens
Database: Harmonizome dataset LINCS L1000 CMAP Signatures of Differentially Expressed Genes for Small Molecules
Set type: small molecule perturbation
Association: gene-small molecule associations by differential expression of gene following small molecule perturbation
Measurement: gene expression by L1000 assay

Increased expression (129):
1060P11.3 ACTG2 ADM AKAP13 ARG2 ASNS ASS1 ATF3 BAG3 BCAM BCL3 BNIP3L CARS1 CCNG2 CD55 CDKN1A CEBPG CENPE CHIC2 CLEC2B COXFA4L2 CRYAB CSRNP2 CTH CTNNA1
CXCL3 CXCL5 CYP1B1 DCLK1 DDIT3 DENND1B DNAJB2 DUSP1 DUSP4 DUSP5 EIF5 EPAS1 FABP4 FHL2 FLOT1 FOXO3 FUT1 FXR1 GABARAPL1 GADD45A GATA6 GDF15 GPM6B H1-2 H2AC6
H2BC12 H2BC12L H2BC5 HBP1 HECA HMOX1 HOXC6 HSPA6 IER5 IFRD1 ITGA6 JUN KDM3A KLF6 KLHL24 LAMP3 LRP10 MAPKAPK2 MARS1 MATN2 MEF2C MICALL1 MIR22HG MKNK2 MT1F
MT1G MT1M MYL9 NDRG1 NEFH NEFL NFIL3 NMRK1 NTRK2 P3H2 PAPSS2 PCK2 PHIP PHLDA1 PLAAT3 PLIN2 PLS3 PPP1R15A PRRC2C PSAT1 RAB9A RIOK3 RTN2 RYBP S100A13
SARS1 SAT1 SCGB2A2 SERPINB5 SH3GLB1 SLC38A1 SLC3A2 SLC7A11 SLC7A5 SQSTM1 STC2 STX1A TES TESK1 TFE3 TFPI TGFBI TMSB15A TPM2 TRD TRDV3 TRIB3 TSC22D3 TUBB2A TUFT1
TXNRD1 UPP1 VEGFA WARS1

Decreased expression (106):
- RRP1B (ribosomal RNA processing 1B)
- NHP2 (NHP2 ribonucleoprotein)
- NME4 (NME/NM23 nucleoside diphosphate kinase 4)
- ARHGDIB (Rho GDP dissociation inhibitor beta)
- KANK1 (KN motif and ankyrin repeat domains 1)
- ADH5 (alcohol dehydrogenase 5 (class III), chi polypeptide)
- BLTP2 (bridge-like lipid transfer protein family member 2)
- MLEC (malectin)
- SORD (sorbitol dehydrogenase)
- MRTO4 (MRT4 homolog, ribosome maturation factor)
- NDN (necdin, MAGE family member)
- PDSS1 (decaprenyl diphosphate synthase subunit 1)
- SYNCRIP (synaptotagmin binding cytoplasmic RNA interacting protein)
- SRM (spermidine synthase)
- CALR (calreticulin)
- SLC17A9 (solute carrier family 17 member 9)
- ALDH18A1 (aldehyde dehydrogenase 18 family member A1)
- KCTD12 (potassium channel tetramerization domain containing 12)
- DLEU1 (deleted in lymphocytic leukemia 1)
- GNL3 (G protein nucleolar 3)
- ACSL5 (acyl-CoA synthetase long chain family member 5)
- UQCRH (ubiquinol-cytochrome c reductase hinge protein)
- UBE2G2 (ubiquitin conjugating enzyme E2 G2)
- TSEN2 (tRNA splicing endonuclease subunit 2)
- RAC2 (Rac family small GTPase 2)
- NOP16 (NOP16 nucleolar protein)
- BDH1 (3-hydroxybutyrate dehydrogenase 1)
- POLR3K (RNA polymerase III subunit K)
- TCL1A (TCL1 family AKT coactivator A)
- SRSF1 (serine and arginine rich splicing factor 1)
- MAT2A (methionine adenosyltransferase 2A)
- SMAD3 (SMAD family member 3)
- C3 (complement C3)
- SNRPD1 (small nuclear ribonucleoprotein D1 polypeptide)
- GOT2 (glutamic-oxaloacetic transaminase 2)
- PRKCD (protein kinase C delta)
- ALDH1A1 (aldehyde dehydrogenase 1 family member A1)
- SPON1 (spondin 1)
- SERBP1 (SERPINE1 mRNA binding protein 1)
- NIP7 (nucleolar pre-rRNA processing protein NIP7)
- UBE2N (ubiquitin conjugating enzyme E2 N)
- DPH2 (diphthamide biosynthesis 2)
- FKBP1A (FKBP prolyl isomerase 1A)
- FEN1 (flap structure-specific endonuclease 1)
- ESR1 (estrogen receptor 1)
- LRIG1 (leucine rich repeats and immunoglobulin like domains 1)
- POLR1C (RNA polymerase I and III subunit C)
- EXOSC4 (exosome component 4)
- SNRNP25 (small nuclear ribonucleoprotein U11/U12 subunit 25)
- DCTPP1 (dCTP pyrophosphatase 1)
- PSME3 (proteasome activator subunit 3)
- MYB (MYB proto-oncogene, transcription factor)
- VNN1 (vanin 1)
- IPO5 (importin 5)
- SNU13 (small nuclear ribonucleoprotein 13)
- SLPI (secretory leukocyte peptidase inhibitor)
- TMEM97 (transmembrane protein 97)
- CAD (carbamoyl-phosphate synthetase 2, aspartate transcarbamylase, and dihydroorotase)
- WDR3 (WD repeat domain 3)
- SERPINA1 (serpin family A member 1)
- CP (ceruloplasmin)
- KARS1 (lysyl-tRNA synthetase 1)
- CXCR4 (C-X-C motif chemokine receptor 4)
- PAICS (phosphoribosylaminoimidazole carboxylase and phosphoribosylaminoimidazolesuccinocarboxamide synthase)
- PA2G4 (proliferation-associated 2G4)
- SEH1L (SEH1 like nucleoporin)
- TFAM (transcription factor A, mitochondrial)
- IKBKE (inhibitor of nuclear factor kappa B kinase subunit epsilon)
- NXT1 (nuclear transport factor 2 like export factor 1)
- RUVBL1 (RuvB like AAA ATPase 1)
- SLC43A3 (solute carrier family 43 member 3)
- NT5DC2 (5'-nucleotidase domain containing 2)
- DEFB1 (defensin beta 1)
- TNFSF10 (TNF superfamily member 10)
- CCDC86 (coiled-coil domain containing 86)
- MYC (MYC proto-oncogene, bHLH transcription factor)
- LTF (lactotransferrin)
- MAPKAPK3 (MAPK activated protein kinase 3)
- ATP5MC1 (ATP synthase membrane subunit c locus 1)
- PTRH2 (peptidyl-tRNA hydrolase 2)
- IRS2 (insulin receptor substrate 2)
- POLE2 (DNA polymerase epsilon 2, accessory subunit)
- MRPL12 (mitochondrial ribosomal protein L12)
- LEF1 (lymphoid enhancer binding factor 1)
- SLC25A32 (solute carrier family 25 member 32)
- SRPRB (SRP receptor subunit beta)
- ANAPC13 (anaphase promoting complex subunit 13)
- SHQ1 (SHQ1, H/ACA ribonucleoprotein assembly factor)
- AKAP1 (A-kinase anchoring protein 1)
- NME1 (NME/NM23 nucleoside diphosphate kinase 1)
- NAT10 (N-acetyltransferase 10)
- NOLC1 (nucleolar and coiled-body phosphoprotein 1)
- SORL1 (sortilin related receptor 1)
- ERLIN1 (ER lipid raft associated 1)
- CEBPA (CCAAT enhancer binding protein alpha)
- DIMT1 (DIM1 rRNA methyltransferase and ribosome maturation factor)
- CXCL10 (C-X-C motif chemokine ligand 10)
- RPIA (ribose 5-phosphate isomerase A)
- PEG3 (paternally expressed 3)
- PHB1 (prohibitin 1)
- EMG1 (EMG1 N1-specific pseudouridine methyltransferase)
- CRISP3 (cysteine rich secretory protein 3)
- INSIG1 (insulin induced gene 1)
- BCL2 (BCL2 apoptosis regulator)
- WDR77 (WD repeat domain 77)
- SLC15A2 (solute carrier family 15 member 2)
